Organism: Homo sapiens
Source: Harmonizome dataset LINCS L1000 CMAP Chemical Perturbation Consensus Signatures
Set type: small molecule perturbation
Association: gene-small molecule associations by differential expression of gene following small molecule perturbation
Measurement: gene expression by L1000 assay

Increased expression (244):
GIGYF2, PTPRM, EYA3, MAPK14, RRAGA, LIG4, PRCP, COX17, LMBRD1, WAC, FBXL2, NFYA, ESD, RSU1, TGDS, SELENOW, IRF8, NOP10, TRMT112, NDUFS1, UBE2V1, FAU, RPS21, INPP5A, RPL24,
LUC7L2, MXD1, ATP5MG, NMD3, PLPBP, SCFD1, CSDE1, SSB, HLA-DMB, CUL2, B4GALT1, MYCBP, GNB5, EVI2A, BST1, ITM2C, RNF146, NDUFS3, DLAT, DHX35, SRRM1, MSRB2, RIPK2, MALT1, ARPC1A,
KHSRP, PPP2CB, NDUFS4, PDE4DIP, CD164, DYNC1I2, OSBPL9, DSP, LTA4H, PDE6D, PADI1, OXSR1, CAPN7, GFPT1, SNRPD2, UBL3, TPD52L1, EZH2, GRHL2, PRKRA, NDUFA10, HINFP, AAMP, NSD3, ELK1,
DPM1, PALLD, GTF3C3, LPAR3, PSMD6, RPL22, AGK, PSMA1, PDHB, TMEM126B, KRCC1, LAX1, RPL7A, TMBIM1, C19orf53, RPS20, MACROH2A1, DGCR11, MAPRE1, SLC9D1, TSG101, GPNMB, GCNT1, SEPTIN11, SPP1,
DIDO1, GMCL1, SMC4, NDUFV2, BCL11A, HACD1, BTK, NUCB2, ITGB3, PSMD1, EXTL2, EI24, CR1, AGTR2, TUT4, BDH1, LZTFL1, MPC2, C2CD2L, ZNF175, NDUFB4, ANKRD46, RYK, ATP8B2, LINC00472,
SLC35A1, UBA52, PTPN22, TCAF1, SNRPF, PIK3R4, CEACAM6, EDA, CLEC4A, PDSS1, POLR1F, ATP2C1, HOXB3, TSPOAP1, TMEM14B, GTF2H5, DLX5, DCAF6, MARCHF7, ERLIN2, MCM2, MARCHF5, FUBP1, OSTF1, TIMP3,
CPN1, LGR5, LMTK2, POLB, CFAP298, MS4A4A, GABRB1, ABI1, LSM3, PGM1, IGSF6, SNRNP40, GTF2H1, TAF12, STK16, DHX57, SAMD9, ABCB6, RAG1, IQCB1, STT3A, GRAP2, CYBB, KAT5, TBC1D1,
DLG1, UXT, CLDN7, PSMA7, TZMP1, RPS19, PRDX3, CAB39, KRT24, EAF2, MBD4, ELL, PRPF18, CEBPD, MAGOH, SRP14, TIMM8B, RPL8, ATP6V1H, ATP6V1B2, FLI1, CYTIP, B3GNT2, CHMP2A, ATP5F1C,
SNIP1, DCTN6, BBS1, CYBRD1, RPL34, RGS10, MYL12A, MRPL11, TAC3, RPE, MAL, SCP2, SPINT2, CREBZF, NPR3, LDHA, ABT1, MAD2L1BP, SEM1, ALX1, RER1, MED20, EDEM3, PITRM1, PRUNE1,
TRIM48, MNDA, EED, TRAPPC6A, BUB1B, SERTAD2, PRPF38B, TIAL1, MCM10, CALR, KHDC4, SORBS2, ZFP36L2, FBXO46, SNX2, NDUFB3, ATP5MF, RGS9, GUCY1A1

Decreased expression (302):
PIWIL2, OPRPN, ASTN2, SLC4A8, CILK1, ZNF721, KIF16B, MMRN2, TAOK1, DNMT3L, TEX264, SYNJ2BP, PAEP, ATP8B1, ADAMTS3, NOC4L, POLR1B, ZNF160, GRK4, CLDN11, GALNT6, PDGFD, NPFFR1, ACVRL1, MBTD1,
HAUS2, IL13RA2, CAV2, DENND5B, HOXD1, TMX4, NR5A1, SPATA6, CRYBG1, NFIB, PRLH, ACD, DBF4B, CTSW, CCDC93, ZNF611, RNF186, ZFP2, OCM2, LPCAT1, CST5, KRTAP1-3, SHH, SOX18, UFM1,
BCAP31, CATSPERG, WBP4, CYP4B1, MFSD11, BTBD18, AGL, KLHL28, PODNL1, RFNG, ALLC, PPEF1, NRG2, PKP2, FGF4, CRHR2, ADAMTSL2, ALOX12B, CTNND2, FBXW12, DPYSL3, CEP112, NDE1, LINC01565, RORB,
ANGPT2, TERF1, C1orf56, NTRK3, THAP10, TRAPPC8, PANK2, CNNM3, SPAST, UPP1, P3H4, PPY2P, CC2D1A, WWP1, CACNA1B, IL20RA, MVK, CLOCK, CCIN, MAP2K7, POLR3G, POPDC2, CRYBB1, PTHLH, BAZ2A,
PTPRZ1, NUP210, TFAP2C, ADCY1, NPY2R, TANC2, AKT1, TUBB2B, INSRR, COL9A2, MPZ, HSF4, PCSK7, NPRL3, SMC1A, ZFP36L1, ZNF358, SLC19A3, CPB1, CDH5, CRABP2, NBEA, CXCL14, SYNPO, EBNA1BP2,
NACAD, NR4A2, INHBB, S1PR5, RDH5, TNFRSF11A, ADAM11, TRADD, H2AP, LRRC3, ESRRG, PIN1P1, EPHB3, DENND2A, FZD2, SCN11A, NBR2, SHB, ELAC2, ZNF112, EPB41L4A, NLGN1, STK10, ZNF623, AFAP1,
ADAM17, LAMA2, ARHGAP4, SNX29P2, PLSCR2, COL9A1, GAK, PIK3C2B, NPIPB3, CRYBB2P1, TRIM9, ZNF785, KCNK7, TSN, SPECC1L, SGPL1, PANX1, SLC2A4, HTR1B, BCL3, IFNAR2, LYZL6, CNMD, HYAL4, GPR157,
ARAF, TXNRD2, MYRIP, TCF7, SEMA3C, ZNF440, GALR1, TBX4, GTF2H2B, TMPRSS6, G3BP1, CRYBB3, CHRND, FN3K, TNFRSF10B, INSL6, ZNF562, PCIF1, PMCH, BEGAIN, HTR1A, TRAPPC13, GPR161, ANGPTL2, ANGPTL4,
HELLS, CHRNB4, PFKFB4, DCAF4, ZNF701, SEMA6A, DENR, UBQLN2, KCTD3, CLSTN2, ODF1, CASP6, HIF1AN, CCDC33, UCN, NEFH, VEGFD, SDHA, RPL13P5, CUX2, SLC75A1, OR3A3, RPGRIP1, PALMD, MAZ,
CDH18, TSSK1B, NCALD, FOXJ3, RGS12, NECTIN1, TNFRSF9, COQ8B, ANXA9, MYH15, DDIT3, OR3A1, RUNX1, MSH4, GRIK4, CNTN1, FAM186A, NOTCH2NLA, KIAA0319L, SAP30L-AS1, BAG5, WDR45, PLXNB3, MCM5, PCDHA9,
RNF216, LYPD1, MID1, HKDC1, TSSK2, GRIN2B, RNF24, APBA3, NR1H4, PRKAR1A, LHX5, RHBDD3, LTB4R, ATXN3L, ANKEF1, TNFAIP2, GUSBP3, DHRS2, TTC38, EBI3, ETV4, SLC35F2, NOX4, CCNJL, ASPA,
USP22, GOLPH3, APOD, MMP24, GAL3ST1, UTF1, NEUROG3, KCNMB4, RAMP3, GDPD3, PRR11, PRKN, OPN1SW, OGN, NEUROG1, TMCC1, OSBPL7, FGF20, CACNG4, KHDRBS3, MAP4K1, SBSPON, HEXA-AS1, CCDC22, WNT1,
DPYSL2, NR2F1

Gene list: BRD-K21232462
